Organism: Homo sapiens
Source: Harmonizome dataset CMAP Signatures of Differentially Expressed Genes for Small Molecules
Set type: small molecule perturbation
Association: gene-small molecule associations by differential expression of gene following small molecule perturbation
Measurement: gene expression by microarray

Increased expression (100):
ACAN ACTC1 ARHGAP33 ASIC1 BAZ2A BRF1 BTF3P11 CACNB1 CADM3 CASP4 CCDC85C CCT6B CD40 CLCN6 CLDN17 COL1A1 COL6A1 COX6A2 CPNE7 CTNS CXCR2 CYP2A7 CYP39A1 DHRS12 DHX34
DKFZP434C153 ENTPD4 FGF1 FYB1 GHRHR GJD2 GNAT2 GRK3 GSTM5 HAAO HEXA HFE HSD17B6 HTR1B IGL IL2RA IRF5 KCNA2 KCNMB2 KRT34 LILRB3 LIME1 LOX LRRFIP1 LRTM1
LY6G6C MAGIX MAP2K5 MARK2 MBD2 MECOM MPZ MST1 MZF1 NDNF NF1 NFKBIL1 NR4A1 OLR1 PAIP2B PDE4D PHC3 PHOX2B PICK1 PIK3CD PIP PPIL2 PVR RAB11B REEP1
SERHL2 SH2D3C SH3GL3 SLC10A1 SLC11A1 SLC22A14 SLC28A1 SLC3A1 SPEF1 TADA3 TCL6 TEX15 TFCP2L1 TIMP3 TNFRSF25 TRPC3 UNC13A USP22 UTP14A WAPL WT1 WWOX ZNF117 ZNF224 ZNF500

Decreased expression (99):
ADTRP, ANKRD2, ATAT1, AXIN1, B3GALT4, BMP15, C1orf105, CEP170B, CHST8, CISH, CLCN5, CLDN14, CLEC2B, CLN6, CPA4, CSF1R, CTSF, DDX31, DDX54, DENND4A, DNAL4, EHD3, EXOC6B, FAM86C1P, FBXL15,
FBXL4, FBXL7, FPGS, GFPT2, GPR19, GTPBP2, H1-3, H2BC11, H3C3, H4C4, HOXA2, HROB, IFI44L, IMPACT, KRT8P12, LHPP, LMO7, LYRM9, MAGEA5P, MCTP2, METTL16, MON1B, MUC3A, MXRA8, MYL9,
NID2, NOTCH1, NUBP2, OLFML2A, OR7E156P, OR7E47P, PELI1, PHEX, PLXNB3, PODXL2, POLR1HASP, POMT2, PRKX, PRR15L, PTPRE, RGCC, RIBC2, RIN1, RNF146, RUSC2, SECISBP2, SERPINH1, SLC25A40, SND1-IT1, SOBP,
SOD3, SPRYD7, STRN, SULT2B1, TAF15, TAF4B, TBC1D17, TBP, TCTN2, TEAD3, TM7SF2, TMA16, TMC7, TMEM212, TMEM242, UGT8, ZMAT5, ZNF141, ZNF324, ZNF408, ZNF428, ZNF702P, ZNF76, ZW10

Gene set: azlocillin-5788
